Organism: Homo sapiens
Source: Enrichr library LINCS L1000 Chem Pert
Set type: genes differentially expressed after treatment with a drug or compound
Resource: https://clue.io/

Up-regulated or higher (17):
- AAK1 (AP2 associated kinase 1)
- ACTG1 (actin gamma 1)
- AMN (amnion associated transmembrane protein)
- ANK2 (ankyrin 2)
- API5 (apoptosis inhibitor 5)
- APOE (apolipoprotein E)
- BAZ2A (bromodomain adjacent to zinc finger domain 2A)
- CASKIN2 (CASK interacting protein 2)
- DNAJB2 (DnaJ heat shock protein family (Hsp40) member B2)
- DTL (denticleless E3 ubiquitin protein ligase adapter)
- EHD2 (EH domain containing 2)
- EPS15 (epidermal growth factor receptor pathway substrate 15)
- ERAP1 (endoplasmic reticulum aminopeptidase 1)
- NAV2 (neuron navigator 2)
- SMC1A (structural maintenance of chromosomes 1A)
- TM9SF1 (transmembrane 9 superfamily member 1)
- ZNF132 (zinc finger protein 132)

Down-regulated or lower (6):
AVEN, BAD, CCDC25, GRN, PAIP1, PTPN21

Gene set: CPC014 ASC 24H-BRD-K25311561-10.0
